Organism: Mus musculus
Source: Enrichr library Drug Perturbations from GEO 2014
Set type: genes differentially expressed after treatment with a drug or compound
Resource: http://www.ncbi.nlm.nih.gov/geo/

Up-regulated or higher (752):
RGD1304704, Abca8b, Elovl1, Oxsr1, Zfp110, Tes, Icam1, L3hypdh, Flt3, Zfp263, Pomp, Zbtb44, Cdo1, Eif4e2, LOC100129380, Epas1, Tecta, Fmo2, Klk6, Sox6, Zfp606, Glul, Mrps23, Tra2b, Hars1,
Slc25a23, Mrpl35, Ivd, Garem1, Aldh7a1, Mgp, Emx2, Ampd2, Atp6v0e2, Mirg, Wdr62, Dhrs7, Kirrel1, Zfp410, Itga2b, Kansl2, Apoa4, Hnrnpf, Slc30a10, RGD1311744, Gm10033, Tnfrsf14, Fyn, Cdh19, Cnot3,
Psma2, Mkrn1, Hnrnpab, Atp6v1g1, LOC100506059, Cep89, Irak1, C9ORF97, Copa, Mrpl12, Rgcc, Gngt1, Nxph3, Uba3, Serpina12, Bltp3a, Itgb1bp2, Tmprss11e, Lta, Elf3, Dnah1, Smc6, Dgat1, Cnih4, ZNF124,
Dact3, Arsj, Tmem205, Pgk1, Abhd11, Adam19, Nfkbid, Slc25a5, R3hcc1l, Zmynd8, Hivep3, Ldb3, Tpm4, Nip7, Uqcc2, Clmp, Gria4, Dcaf8, Tinagl1, 4930442J19Rik, Lyrm2, LOC100128517, Csrnp1, Rcbtb2, Ankrd12,
Mir205hg, Tmbim6, Prl3d1, Eif3j1, Rps20, Eif2b2, Grm7, 4833411C07Rik, Mmab, Grwd1, Ermp1, Ecd, MRGPRX4, Ptgs1, Hdgfl1, Tmem178, Rnaseh2a, Coro1b, Qsox2, Zfp966, H2-D1, Rps4x, Polr1d, Cd5, Xpnpep3,
Psma7, IQCH-AS1, Anxa2, Ddx39a, C7ORF62, Ndufb10, G6pdx, Atp5pb, Pdgfa, Rpl39, Gjd3, C86108, Sytl3, Plpp1, Nsd3, Arhgef19, Anxa5, Hspa9, Rab10, Rpl30, Caly, Mat2a, Lyz1, Rpl24, Ccnt2,
Enpp1, Ppp1cc, MORC2, Capzb, Rabgap1, Usp2, Sfrp1, Serpinb6a, C18ORF25, Atp5po, Atp5mf, Adora2b, Tmod2, Bhlhb9, Prdx5, Cln8, Tmem176a, Msmo1, Psma3, Echdc1, Apbb1ip, She, Cdc73, Eif4ebp1, Chchd10,
Tti2, Serp2, Ndufv1, Tmed8, Cox16, NPBWR2, Copb2, Acyp1, Trmt2a, Slc2a8, Mgst1, Hypk, Cox10, Dlx1, Nudt21, Klhl23, Tpbgl, Ssr3, Eid1, Actr6, Cxcl17, Nr2f6, LOC100505776, Pex1, Klhl7,
Stxbp6, Flrt2, Eeig2, Cep152, Sipa1l1, Tsc22d1, Alpl, Dok3, 8430429K09Rik, Htra1, Gmeb2, Klhl11, Paqr9, Ca5b, Gstp1, Tst, Vps13d, Bcs1l, Smdt1, Gm1604a, LOC647983, Rusc2, Nabp2, Serpinh1, Dpm1,
Igsf11, Rpn2, LOC100291666, Idh1, Atp5f1a, Galr1, Ftl1, Pmvk, Atp5mc2, Impdh1, Glg1, CYS, Nol8, Ctsa, Plpp3, Hepacam2, Dap3, NPAP1, Plxnb2, Tifab, Lgals3bp, Nkx3-1, C10ORF128, Apoc1, Ccdc71l,
Coxfa4, Zbtb24, Rmnd5b, Ccnyl1, C2, Sulf2, Sbno1, Faah, Gm5779, Rpl11, Plaa, Als2cl, Btf3, Dip2a, Gm10488, Spag11a, Ncald, Clic1, Vps52, Zfp90, KIAA0825, Ddx49, Lyst, Mapk4, Tspo,
Ubqln2, Sema3a, Nckap1, Hprt1, Clybl, Ciao2b, Tle5, Rpl9, Tnfaip1, Slc44a5, Pja1, Tnfaip2, 1110046J04Rik, Tubb4b, Tjp2, Dpy30, Brca1, Sox2, L3mbtl2, Pfn4, Cracd, Atxn1, Ppp2ca, Mmp14, Frs2,
Oxct1, Rpl37a, Phf3, Cd69, GYPB, Rap2c, Cd81, TRBV5-4, Adprm, Rap1b, Zmynd10, Sdc3, Vdac1, Cnksr2, SLC22A9, 2900026A02Rik, Serinc1, Dynlrb1, Tas2r139, Cops2, Ltbr, Sbsn, Etf1, Gata3, OS04G0533500,
Rpl36, Ywhae, Rpl38, Spin2c, 2310057M21Rik, Insl6, Cdcp1, 9030607J07Rik, Ndufa8, Scgn, Cldn12, Adra2b, Csnk2b, Syngr2, Golga5, Ect2, Ly6h, Elovl7, Hs3st5, Carnmt1, Nkain4, B830008J18RIK, Coa8, Zgpat, H6pd,
Mtfp1, CLEC2B, Crip2, Mapk3, Rapgef1, DIAPH3-AS2, Dlst, Zfp451, ZNF623, Cdk4, Psmd8, Zbtb8a, Serpinb6c, Zmat1, Gfi1, Ccbe1, Slc16a3, Ckm, Loxl1, Alpi, Serpinb12, Ufc1, Srsf2, Tmem176b, Amdhd1,
Hnrnpu, Omg, LHFPL3-AS2, Psmb7, Sbk1, Qrsl1, Cdc42ep4, Mmp11, Kbtbd6, Maml3, Calm1, Fgf6, Cers6, Anapc11, Atp2a2, E330009E22RIK, Camsap3, BC005624, Ppp1r26, Yars2, Ehd3, Tafa4, LAMB2P1, Skic8, Slc16a10,
Zfp629, Speg, Cstf2, Tc2n, Tmem134, Atp6ap1, Mov10, OR1D5, Gm20186, Macrod1, Sec63, Mfap5, Tsga10, Tbc1d31, C1ORF116, Akr1c18, Etv2, C16ORF59, Tpr, C10ORF4, Myo1d, Esrp1, Ppib, Ints8, Col11a2,
Myl12a, Hsd3b1, Dmxl1, Kcna7, Hao2, Por, Ap2a1, ZNF614, Tsen34, Psmc4, Kirrel3, MT1H, Fam168b, Kcnk5, Mrap, Gys1, Pnpla3, Inha, Tert, Slc32a1, Zbtb17, Ythdf2, Prss23, Pcgf3, Relch,
Tanc1, ERVH48-1, Eif3c, Ankrd69, Fam131c, Ptdss2, Ehmt2, Rpl28, Abca14, Apool, Gnb2, Ascc1, LOC389033, Ppp1r3e, Desi1, Dennd6a, Adgrl3, Mfap4, KIAA0494-AS1, C9ORF117, Cdc50b, Rnh1, Dph1, Nifk, Pdcd5,
Rictor, Zc2hc1a, Cd207, Emx1, H1f6, Nfia, Bcap31, Naa50, Cystm1, Rasl2-9, Psmd5, Eif4b, LOC146795, Eef1g, Sfswap, Ap2m1, Tpp1, Fbxo21, Rpl35a, Zswim7, Pcyox1, Zfyve1, Ubfd1, Dot1l, Cox6a2,
Crim1, Klf4, Crnkl1, Higd1a, Dnai7, Eno1, Sigmar1, KIAA1143, Sparc, Lipg, Chodl, Tmem65, Pdia3, Spanxn4, Cyp11a1, Zfp212, Fkbp9, Sppl2b, Cavin2, Gm6981, Ndufv3, Otp, Slirp, H13, Lactb2,
Rab7, Gnas, Col13a1, Rps16, Psmc5, Rcc1, Pyroxd1, Neurod4, Foxr2, Sez6l2, 5330425B07Rik, Rpl5, Ddi1, Alas1, Marchf7, Rpl41, Fbxo41, Ccdc117, Sccpdh, Porcn, Ostm1, Taf3, Calm3, Mecom, Adh1,
Oaz1, Trap1, Bgn, Ctsd, Hipk1, Cib1, Pask, Ppig, Bpifa3, Tnfrsf11b, Aplp2, Ebf3, Fam53a, Mrpl49, Eci1, Ift172, Lyrm1, Sf3b3, Rps21, Idh3b, Clic5, Adh5, Fem1c, Cox4i1, Chchd3,
Cox7b, Snrpd2, Cdc40, Cnga4, Pgrmc1, Slc16a6, ZNF611, Zfp668, Psmc3ip, ZNF232, Mrps24, Smug1, Ppdpf, Cend1, S100a6, Trf, Rtraf, Spcs3, MF(ALPHA)1, Chrna2, Phb2, C19ORF59, Tkt, Psmc3, Rspo2,
Emp3, Izumo1, Kxd1, OS06G0326400, Utp20, Nme2, Arrdc2, Pfkfb1, Mnt, Eif5a, HCP5, Tmem86a, ZNF605, Mrps7, Atp5mc3, Cox7c, Tuba4a, Csrnp3, Cox5b, Srsf3, Cd63, Cldn5, Ppia, Apoe, Eri3,
Fxyd7, FAM130A2, Dtna, AB124611, Rps7, AI427122, Ppm1a, Itpr2, Rpl23, Mettl21c, A130001G05Rik, Atp5f1d, 1110019B22Rik, Pebp1, Sephs2, Slc30a9, Ints12, Blzf1, Drg1, Rpl37, Ripply2, Mdh1, Clcn1, Dnah5, LOC100508120,
Sptan1, Hmga1, RGD1312005, KRBOX1, Snx29, Dock10, Flii, Aptx, Sesn2, GGTLC2, Ccnd2, Map1lc3b, Slc3a2, Sqstm1, 4933425D22Rik, Slc25a26, Plau, Uap1l1, Slco4c1, Vcan, Rpl35, Kcnc3, C5ORF17, Ddx46, Crtap,
Rps15, Rnasek, Selenoi, Mcrip1, 4930597L12Rik, Ecm1, Znhit1, Ruvbl2, Ube2d-ps, Spryd4, Cacnb2, Mpl, Ildr2, C1ORF122, Zfp609, Rpl19, Plekhg5, Osgin2, Bok, Prpf8, Me1, Speer4cos, Timm22, Arfgef2, Nsa2,
Shcbp1, C12ORF45, Anxa1, Zfp583, Ankrd48, TP73-AS1, B4galt6, Klhdc7b, Tmem131, Rpl31, Arhgap21, Ubxn2b, Ablim3, H4c6, Or8s10, Mobp, P2ry13, GBP1P1, Rpp25, LOC149684, Tmem62, Tmem151b, Rps17, Chac1, LOC388796,
Mlec, Clec2l, Sap30bp, Nemp2, Fmo1, Cxcl16, Micu1, Tpp2, Ptcra, Rplp2, Cbx5, BC067074, Fbxo34, Aip, Zfp385a, Mybl2, Shh, Etfa, Bcl6b, ANKRD20A11P, Mapt, Cyp2c40, Col4a1, Pcolce, Ripk2,
Pdpr, Reg3g

Gene list: pioglitazone mus musculus gpl2897 gse8806 chdir
Study: GSE8806
